Gene set: CRCGN011_HEPG2_24H:M06
Species: Homo sapiens
Database: Harmonizome dataset Carcinogenome Chemical Perturbation Carcinogenicity Signatures
Description: resorcinol 1.22 um perturbation at 24 h in HEPG2 (Carcinogenome)
Set type: small molecule perturbation
Association: gene-small molecule perturbation associations by differential expression of gene following small molecule perturbation
Measurement: gene expression by L1000 assay

Increased expression (19):
- E2F2 (E2F transcription factor 2)
- TLR4 (toll like receptor 4)
- ABCC5 (ATP binding cassette subfamily C member 5)
- STK10 (serine/threonine kinase 10)
- ABHD4 (abhydrolase domain containing 4, N-acyl phospholipase B)
- ETS1 (ETS proto-oncogene 1, transcription factor)
- GPER1 (G protein-coupled estrogen receptor 1)
- MMP2 (matrix metallopeptidase 2)
- PLSCR3 (phospholipid scramblase 3)
- PMM2 (phosphomannomutase 2)
- TPD52L2 (TPD52 like 2)
- RALGDS (ral guanine nucleotide dissociation stimulator)
- CEBPZ (CCAAT enhancer binding protein zeta)
- TRAM2 (translocation associated membrane protein 2)
- PIGB (phosphatidylinositol glycan anchor biosynthesis class B)
- RRS1 (regulator of ribosome synthesis 1)
- CLEC2D (C-type lectin domain family 2 member D)
- GPATCH8 (G-patch domain containing 8)
- RPS6KA1 (ribosomal protein S6 kinase A1)

Decreased expression (17):
PCNA YTHDF1 ST6GALNAC2 SUPV3L1 TLCD3A GNAS CHIC2 TM9SF3 LGMN SNX11 TCFL5 FBXL12 BIK NRIP1 RNF167 WASHC4 RFC2
